Gene list: CPC006 HT29 6H-ag14361-25.0
Species: Homo sapiens
Database: Enrichr library LINCS L1000 Chem Pert
Set type: genes differentially expressed after treatment with a drug or compound
Resource: https://clue.io/

Up-regulated or higher (80):
- NAP1L1 (nucleosome assembly protein 1 like 1)
- IL22RA1 (interleukin 22 receptor subunit alpha 1)
- AMDHD2 (amidohydrolase domain containing 2)
- KCND3 (potassium voltage-gated channel subfamily D member 3)
- CDK5RAP3 (CDK5 regulatory subunit associated protein 3)
- MAB21L1 (mab-21 like 1)
- DECR2 (2,4-dienoyl-CoA reductase 2)
- APOE (apolipoprotein E)
- ICMT (isoprenylcysteine carboxyl methyltransferase)
- TCF12 (transcription factor 12)
- HNF4A (hepatocyte nuclear factor 4 alpha)
- CD164 (CD164 molecule)
- DCAF6 (DDB1 and CUL4 associated factor 6)
- ABHD6 (abhydrolase domain containing 6, acylglycerol lipase)
- OGDH (oxoglutarate dehydrogenase)
- ZSWIM1 (zinc finger SWIM-type containing 1)
- NRP1 (neuropilin 1)
- AFF1 (ALF transcription elongation factor 1)
- SH3BP5 (SH3 domain binding protein 5)
- CCND2 (cyclin D2)
- JUN (Jun proto-oncogene, AP-1 transcription factor subunit)
- TMT1A (thiol methyltransferase 1A)
- ALMS1 (ALMS1 centrosome and basal body associated protein)
- ITGA8 (integrin subunit alpha 8)
- HNRNPA3 (heterogeneous nuclear ribonucleoprotein A3)
- KNL1 (kinetochore scaffold 1)
- HCG4B (HLA complex group 4B)
- CD84 (CD84 molecule)
- CCDC91 (coiled-coil domain containing 91)
- AHCYL2 (adenosylhomocysteinase like 2)
- ID4 (inhibitor of DNA binding 4)
- MTMR8 (myotubularin related protein 8)
- ZWINT (ZW10 interacting kinetochore protein)
- OPRM1 (opioid receptor mu 1)
- ZKSCAN4 (zinc finger with KRAB and SCAN domains 4)
- SMNDC1 (survival motor neuron domain containing 1)
- NR3C2 (nuclear receptor subfamily 3 group C member 2)
- PATJ (PATJ crumbs cell polarity complex component)
- ASAP3 (ArfGAP with SH3 domain, ankyrin repeat and PH domain 3)
- TBC1D1 (TBC1 domain family member 1)
- PTMA (prothymosin alpha)
- ARHGAP33 (Rho GTPase activating protein 33)
- PHC1 (polyhomeotic homolog 1)
- RTN3 (reticulon 3)
- JPT2 (Jupiter microtubule associated homolog 2)
- TBC1D13 (TBC1 domain family member 13)
- ABCA5 (ATP binding cassette subfamily A member 5)
- CLDN7 (claudin 7)
- HUS1 (HUS1 checkpoint clamp component)
- CDYL (chromodomain Y like)
- NR3C1 (nuclear receptor subfamily 3 group C member 1)
- ULK2 (unc-51 like autophagy activating kinase 2)
- ABCA6 (ATP binding cassette subfamily A member 6)
- NRXN2 (neurexin 2)
- RREB1 (ras responsive element binding protein 1)
- CEND1 (cell cycle exit and neuronal differentiation 1)
- UTP14A (UTP14A small subunit processome component)
- TCF3 (transcription factor 3)
- CDK16 (cyclin dependent kinase 16)
- ANGPT2 (angiopoietin 2)
- HUNK (hormonally up-regulated Neu-associated kinase)
- IL27RA (interleukin 27 receptor subunit alpha)
- MAGOHB (mago homolog B, exon junction complex subunit)
- OR10J1 (olfactory receptor family 10 subfamily J member 1)
- BCLAF1 (BCL2 associated transcription factor 1)
- ZWILCH (zwilch kinetochore protein)
- ITIH4 (inter-alpha-trypsin inhibitor heavy chain 4)
- NR4A2 (nuclear receptor subfamily 4 group A member 2)
- ALG12 (ALG12 alpha-1,6-mannosyltransferase)
- ZNF821 (zinc finger protein 821)
- DNPH1 (2'-deoxynucleoside 5'-phosphate N-hydrolase 1)
- LAMB4 (laminin subunit beta 4)
- KARS1 (lysyl-tRNA synthetase 1)
- MARF1 (meiosis regulator and mRNA stability factor 1)
- PTPRC (protein tyrosine phosphatase receptor type C)
- SLC26A1 (solute carrier family 26 member 1)
- DDX31 (DEAD-box helicase 31)
- PGGT1B (protein geranylgeranyltransferase type I subunit beta)
- BMP2 (bone morphogenetic protein 2)
- ZSCAN5A (zinc finger and SCAN domain containing 5A)

Down-regulated or lower (97):
ACAT1, ACHE, ACTB, ADGRB3, AGK, ANKRD36BP2, AOC4P, AP3S2, APBA1, ARHGAP44, ARPP19, ATG3, ATP6V0A1, ATP8B4, ATXN3L, BABAM2, BACH1, BCAT2, BECN1, BMAL1, BSPRY, C1orf35, C6orf62, CA12, CCL22,
CCNA1, CD33, CDH1, CDK6, CDKN2AIP, CENPE, CHD3, CHIC2, CHST2, CHTOP, CLEC16A, CNDP2, COL4A6, COPB2, COPS7A, COPS8, CRB1, CROCC, CRYZ, CSRP1, CTF1, CTSE, CUL9, CX3CR1, CYP4B1,
DAG1, DEGS1, DGKZ, DMAC2L, DYNLL1, FAM222B, FGF18, FKBP4, GFPT1, GHITM, GMIP, GPLD1, GPX7, GRB10, HEMK1, HESX1, HSPH1, ICAM3, IFNA2, IL16, IL1B, IPO13, IQGAP1, KLHL21, KRT10,
LHX1, LIPA, MAPKAPK2, MELK, MOK, NOSIP, NUP62, NUS1P3, NUSAP1, PSIP1, PSMA7, PTK2B, RASA1, RECK, RETREG2, SKIC2, STAT5B, TP53BP1, TRIB3, TSPAN3, USP14, XPNPEP3
